# AA-68-OJ16_0.01uM

Organism: Homo sapiens
Source: Harmonizome dataset NIBR DRUG-seq U2OS MoA Box Gene Expression Profiles
Set type: drug perturbation
Association: gene-drug perturbation associations by differential expression of gene following drug perturbation
Measurement: gene expression by RNA-seq

Dose=0.01uM, (3R)-3-methyl-4-[5-[(3S)-3-methylmorpholin-4-yl]-2-(1H-pyrazol-5-yl)-[1,3]thiazolo[5,4-d]pyrimidin-7-yl]morpholine (Novartis, 145996536)

Increased expression (44):
- C19orf33 (chromosome 19 open reading frame 33)
- RPL28 (ribosomal protein L28)
- MRPL13 (mitochondrial ribosomal protein L13)
- TMSB10 (thymosin beta 10)
- RPLP2 (ribosomal protein lateral stalk subunit P2)
- MCM4 (minichromosome maintenance complex component 4)
- RPS21 (ribosomal protein S21)
- RPLP1 (ribosomal protein lateral stalk subunit P1)
- RPS19 (ribosomal protein S19)
- RPL9 (ribosomal protein L9)
- FAU (FAU ubiquitin like and ribosomal protein S30 fusion)
- RPS13 (ribosomal protein S13)
- RPS17 (ribosomal protein S17)
- UBA52 (ubiquitin A-52 residue ribosomal protein fusion product 1)
- RPL19 (ribosomal protein L19)
- RPL12 (ribosomal protein L12)
- ROMO1 (reactive oxygen species modulator 1)
- RPL38 (ribosomal protein L38)
- RPS9 (ribosomal protein S9)
- RPL37 (ribosomal protein L37)
- RPS10 (ribosomal protein S10)
- MT1E (metallothionein 1E)
- RPS5 (ribosomal protein S5)
- RPS29 (ribosomal protein S29)
- RPS23 (ribosomal protein S23)
- BLOC1S1 (biogenesis of lysosomal organelles complex 1 subunit 1)
- NNMT (nicotinamide N-methyltransferase)
- RPL15 (ribosomal protein L15)
- RPL13A (ribosomal protein L13a)
- CLPTM1L (CLPTM1 like)
- TIMP1 (TIMP metallopeptidase inhibitor 1)
- GSTP1 (glutathione S-transferase pi 1)
- MT2A (metallothionein 2A)
- RPL26 (ribosomal protein L26)
- RPL31 (ribosomal protein L31)
- RSL24D1 (ribosomal L24 domain containing 1)
- POLR2L (RNA polymerase II, I and III subunit L)
- PFDN5 (prefoldin subunit 5)
- RPSA (ribosomal protein SA)
- RPS27A (ribosomal protein S27a)
- MZT2B (mitotic spindle organizing protein 2B)
- RPL23 (ribosomal protein L23)
- RHOG (ras homolog family member G)
- HCFC1R1 (host cell factor C1 regulator 1)

Link: https://pubchem.ncbi.nlm.nih.gov/compound/145996536
